MCF7 TRICHOSTATIN A 1ΜM 24H
Homo sapiens, Enrichr library Sciplex Drug Perturbation Signatures 2025

Set type: genes differentially expressed after treatment with a drug or compound
Resource: https://jaspar.elixir.no/

Up-regulated or higher (499):
CTNND2, TEX14, POMP, SLC39A11, MMP16, SAMD12, STAT1, CLEC3A, PALLD, INSR, CPA6, TET3, CSTPP1, SUPT3H, MACC1, MPP2, LGALS1, KDM5B, DDX60, B4GALT1, TNFRSF11B, WWC3, NR4A1, PMEL, TACC1,
GPAA1, COX6C, CLTC, FOXA1, DCLK1, GLI3, KLHL5, CMSS1, GALNT6, FERMT2, TENM3, SLPI, KIAA1217, WNT2B, FGD3, OAS1, NCKAP5, SIPA1L1, TUBA1A, MEIS2, RTF2, INVS, NRXN2, PHF21A, TSC22D2,
ITGAV, MAST4, ST3GAL1, PDE5A, BMERB1, GNS, LRP1B, SLC38A1, HMCN1, SLC9A1, ARHGAP35, ZNF292, GRHL2, ZFP36L2, HUWE1, MYO1B, PBX1, MYH9, DPEP2, MFSD11, ASXL1, POMT2, APBB2, TNFSF10, RIGI,
DCAF5, LRBA, KLF12, GALNT3, ABCC1, GPRC5A, PGM2L1, GM2A, PARD3, VAV3, TNS3, TCF7L2, RERE, UBE2R2, ANXA2, PMP22, PDE4C, NRBP1, B2M, CEMIP2, GRN, ETF1, ZNF217, SALL4, YWHAB,
TRIM25, CNKSR3, MTUS1, EFNA5, NR2C2, GIPC1, OSBPL10, DNM1, STOM, CLASRP, SYT1, CERS4, PCDHB16, FBXL18, RBMS1, GRB14, AMIGO2, GNB1, ARHGAP18, RDX, ERBB4, PPP1R3B, ST7L, SPTSSB, RNF10,
TASOR, KLF5, ERRFI1, PNKD, SCRN1, ETFA, ASH2L, SP3, MYCBP2, RPS6KB1, ESRP1, BSG, KYNU, SOX2, CEP290, FOXP1, CCDC83, SMYD3, RPS5, PTMS, PKP4, SAMD4A, GSPT1, DNAJC15, L1CAM,
RAB27B, PABPC1, SACK1B, TIMP3, ZMYND8, FILIP1L, ROCK1, NT5E, HDAC9, PEAK1, PPP2R5E, COXFA4, MYH14, KIF21A, DBI, ERN1, MACO1, TMTC2, CTSL, PACS1, CATSPERG, AFG1L, JADE2, SH3RF1, CUX1,
TOP2A, NOVA1, UBL4A, PKM, AKR1C2, MYO5A, UBE2H, ZNF644, CAPN8, NCOA2, SRGAP1, INAFM1, SCCPDH, DCAF12, NCOA7, UGDH, SREBF1, ZFPM1, MAPK10, IP6K1, BLVRB, KMT2C, PRDX2, MAL2, ZKSCAN1,
SLCO3A1, PRKCSH, ATF7IP, SHTN1, FRAS1, ALDOC, S100A10, NRDE2, LGALS3BP, CRYBG1, RAB11FIP1, MYL6, ZDHHC7, CHST11, NQO1, MT2A, ZHX2, IRS1, POLR2L, COX6A1, PLEKHM3, ATP9A, ACSL3, BBX, ATP1B1,
SH3KBP1, ZPLD1, SAMD9, TRIM2, NCOA3, IRF2BPL, TBC1D32, MAP1B, FUT8, BACE2, ACTG1, SFXN5, THRB, TMEM150C, CTSH, DHCR24, RPL18, CALM1, IL1RAPL2, RYK, NBEA, TKT, SLC38A2, TUT7, R3HDM2,
WDR44, IFT122, STAT4, TRIO, ISG15, GNAI2, PPM1G, TGIF1, RTN4, SLC20A2, BRWD1, EPC2, ABCC5, SFMBT2, NAV1, RNF213, HSH2D, DTNA, NRP1, TANC2, ITPKC, DAAM1, NAALADL2, TRIM56, TBC1D9,
ROBO1, CAMK1D, BCL2L13, PARP9, MARCKS, PTPN13, PCDH7, EPB41L1, CGN, MLLT3, PITRM1, SYT12, PPP2R3C, RUNX1, CLU, ASAP1, OSGIN2, OAS3, HDGFL3, PAPSS2, SOX4, MED27, DHRS2, SNX29, CREBRF,
RIMS2, ARID1A, NFE2L2, TRERF1, MTA3, BATF, PKD1L2, KPNA7, ENPP1, STAT2, COBLL1, RRBP1, SLC25A16, SQSTM1, ALDH1A2, KIF5C, BCL2L1, APOD, CTNNA3, WEE1, SEZ6L2, RNF24, NEDD4L, LTBP1, CD36,
GNGT1, RAB29, BCAR3, ARHGAP12, TMCC1, CDH18, PSME4, TACSTD2, ABCA12, ASCC3, SKIL, NVL, EPB41L5, AUTS2, FSTL4, LAD1, ELOF1, SPTBN1, HADHB, USP32, TRNAU1AP, HELZ2, ELOVL7, KIAA0825, UNC13D,
THADA, MAP3K1, NEDD9, XKR6, IGFBP5, LGALS3, NR1D2, COL4A6, COQ10B, RARG, TTC6, BCAS4, PLCXD3, KRT10, TLE1, CHPF, BBS9, CLDN7, TACC2, SPTLC2, DOP1B, CRIM1, MAN1A2, PPM1D, METAP2,
PTPRK, TAOK1, MAP4K4, TGFB2, CALCR, SCAPER, CDYL2, WASL, CCNYL1, TNRC18, PSMD1, ANK3, COL4A5, WDR81, SULT2B1, SACK1A, TPM4, TRAFD1, FLNA, NUFIP2, SYDE2, TPD52, MAP1LC3B, CYRIB, GTF2I,
KTN1, ITPR1, VMP1, PPM1E, NUP210L, BCAS3, GDF15, ARID5B, PSMA5, PLEKHF2, PAWR, IKZF2, APMAP, AOPEP, APLP2, PTGR1, MBNL1, TRIM37, NCAM2, RHOT1, VEZT, MAML3, EGLN3, CYB5R3, FAM174B,
RPLP1, CEP89, SLC6A6, BAG3, ZBTB46, BICD1, VPS8, ENTPD2, AFG2A, CLIP1, TXNRD1, SESTD1, SGPP1, FAM234A, SPATA17, ABLIM1, SFTPA2, FEZ2, MAML2, TOM1L2, ZBTB1, NFIB, SCPEP1, MYADM, ADGRV1,
RPL3L, TUG1, LUC7L, ZNF710, ZNF704, ADGRG6, LYPD6B, GTF2IRD1, ZFP36L1, ATG12, ADAR, ATP6AP2, UBB, SCD5, PGCKA1, ERC2, FER, DNMBP, SMURF2, ZNFX1, SLC12A2, ATP1B3, PLCB1, COL26A1, PRDX1,
KIAA0513, RHOC, FGF12, SHROOM3, DRAM1, SCGB1D1, TMEM9, SOS1, CSRP1, UXS1, ZBTB4, MGLL, SLC6A14, PARP14, POLR3C, CD24, TUBD1, DKK1, ELF3, TSPAN14, RBM47, RPS15, FRA10AC1, ST8SIA4

Down-regulated or lower (500):
ABAT, ABHD2, ABR, ABTB2, ACACA, ACBD6, ACTN4, ADAMTS19, ADCY1, ADCY9, AGAP1, AGO3, AHCYL2, AK1, AKAP11, AKAP13, ALCAM, AMZ1, ANAPC5, ANKRD11, ANKRD13C, ANKS1B, ANP32B, AP2M1, APPBP2,
APRT, ARFGEF1, ARFGEF2, ARHGAP24, ARID1B, ARID4B, ARIH1, ARMC9, ASH1L, ATAD2, ATP2A3, ATP8B1, ATP9B, ATRNL1, AVL9, AXIN1, BAZ1B, BCAS1, BCL2, BIRC6, BLTP1, BMP7, BMPR1A, BMPR2, BPTF,
BRCA1, BRCA2, BRI3BP, BRIP1, BTBD7, CA12, CAMKMT, CANX, CAPNS1, CAPZB, CBFA2T2, CBFA2T3, CBX5, CCND1, CCSER1, CD63, CDC73, CDK19, CELF1, CELSR1, CELSR2, CENPE, CENPP, CEP95, CERS6,
CFAP44, CHD6, CHLSN, CKAP5, CNOT10, COA1, COP1, COPB1, CREBBP, CSDE1, CSE1L, CSNK1A1, CSNK2A2, CST3, CSTF3, CTNNA1, CTSD, CUL1, CUL3, CXXC5, CYBA, DCDC2, DDHD1, DENND1A, DGKH,
DHCR7, DIDO1, DIS3L, DLC1, DLG1, DNAJC1, DNAJC5, DNMT1, DNPEP, DOCK1, DPH6, DPP8, DSPP, DTNB, ECE1, EEF1B2, EEIG2, EIF3B, EIF4G1, EIF4G2, ELAPOR1, ELP2, EML1, EMP2, ENSA,
ENTREP1, EPRS1, EPS15L1, ERBB3, ERGIC1, ESR1, EVL, EYA2, FAF1, FANCA, FANCI, FAU, FBP1, FBXL17, FBXO11, FBXO42, FGD4, FIGN, FKBP4, FLNB, FMN1, FNBP1, FOXK2, FREM2, FUS,
FZR1, GALNT10, GAPDH, GART, GATA3, GATAD2A, GATAD2B, GDI2, GFRA1, GLG1, GLYR1, GMDS, GNA14, GNAQ, GNAS, GOLGA4, GPBP1, GPC6, GREB1, GSE1, GSK3B, GTF2IRD2B, H2AZ1, HDGF, HDLBP,
HECTD4, HIVEP3, HLA-E, HM13, HMGB1, HNRNPA1, HNRNPC, HNRNPU, HS3ST3A1, HSP90AA1, HSP90AB1, HSP90B1, HSPA8, HSPB1, IFI6, IGF1R, IGFBP4, IGSF1, ILF3, IMMP2L, INPP4B, ITFG1, ITGB5, IVD, JAK2,
JARID2, JMJD1C, KAT6B, KCMF1, KDM2A, KDM3B, KHDC4, KIF13A, KLHL36, KMT2A, KNTC1, KPNB1, KRT18, KRT19, KRT8, LARGE1, LARP1, LARP4B, LCOR, LDLR, LDLRAD4, LITAF, LLGL2, LMAN2, LMBR1,
LPCAT1, LRIF1, LRIG1, LY6E, MACF1, MACROD2, MAGI3, MALRD1, MAP4, MAP4K3, MAP7, MARK3, MARK4, MAST2, MAU2, MAVS, MBTD1, MBTPS1, MCCC2, MCM4, MCM9, MDN1, MED13, MGAT5, MGP,
MKI67, MLPH, MMS22L, MON2, MPHOSPH9, MRPL13, MTHFD1, MTHFD1L, MYB, MYO1D, MYO5C, NALF1, NCOR1, NEBL, NECTIN2, NEO1, NFATC2, NHERF1, NINL, NKTR, NMD3, NOC2L, NOS1AP, NPAS3, NPM1,
NR2F2, NRCAM, NRF1, NRG3, NRIP1, NSD2, NSMCE2, NT5C3A, NTN1, NUCKS1, NUMB, NUP160, NXNL2, OGA, OGDH, OLA1, PA2G4, PARD3B, PARD6B, PATJ, PCNT, PDS5A, PEBP1, PFDN4, PFN1,
PGR, PHC3, PIEZO1, PIK3R1, PITPNC1, PKIB, PKN2, PLEC, PLXDC2, PMEPA1, POLK, PPDPF, PPFIA1, PPIB, PPP1CA, PPP1R12B, PPP1R13B, PPP4R3B, PPP6R3, PRICKLE2, PRKAR1B, PRKAR2A, PRKCE, PRKCH, PRKDC,
PRKRIP1, PRLR, PRPF38B, PRRC2B, PRRC2C, PRSS23, PSEN1, PTPN1, PTPRG, PUM2, PUS7, QRICH1, QSER1, R3HDM1, RAB10, RAB11FIP3, RAB31, RAB3GAP2, RABEP1, RACK1, RAD51C, RAD9A, RANBP17, RARS1, RBL1,
RBM15, RC3H1, REV3L, RFX7, RGS6, RHOBTB3, RHPN2, RMND1, RNASE3, RPL10A, RPL12, RPL13A, RPL15, RPL27A, RPL30, RPL34, RPL35, RPL37A, RPL7A, RPL8, RPRD2, RPS11, RPS12, RPS14, RPS17,
RPS19, RPS2, RPS21, RPS23, RPS24, RPS29, RPS3, RPS4X, RPS6, RPS7, RPS8, RPS9, RPSA, RSF1, SAPCD2, SCAI, SCARB1, SCUBE2, SDK1, SEC16A, SEC31A, SELENOI, SEMA3C, SEPTIN9, SERPINA3,
SET, SETD2, SETD5, SETX, SFPQ, SFXN2, SGSM2, SH3BP5, SIN3A, SIPA1L3, SKA2, SLC1A5, SLC24A3, SLC25A2, SLC39A6, SLC7A1, SLC7A2, SLTM, SMIM14, SNX5, SOS2, SPIDR, SPINT2, SPPL2A, SPRED2,
SQLE, SREBF2, SRPK2, SRRM1, SRRM2, SSH2, ST8SIA6, STK38, STRBP, SUCLG2, SULF2, SUPT16H, SUSD6, SYCP2, SYNCRIP, SYNE2, SYNGR2, SYT10, SYTL2, TAF1, TAOK3, TAPBP, TBC1D5, TCERG1, TET2,
TEX2, TFF1, TFF3, THOC7, THRAP3, THSD4, TIAM1, TMBIM6, TMEM120B, TMEM164, TMEM64, TMPRSS4, TNPO1, TOM1L1, TOP1, TP53, TRAPPC9, TRIM28, TRIM33, TRPM7, TRPS1, TTLL10, TUBA1B, TYW1, UBAP2L,
UBE2E2, UBE2K, UBE3C, URB1, URI1, USP34, VAV2, VPS53, VPS72, WDR37, WDR59, WDR62, WWC1, WWOX, WWP1, XBP1, XPO1, XRCC5, YWHAE, ZCCHC7, ZMIZ1, ZMYM2, ZNF638, ZNF718, ZNF791
